# GSE196699_7_v_1_prdm16_mouse

Organism: Mus musculus (genes given as human orthologs)
Source: Harmonizome dataset RummaGEO Gene Perturbation Signatures
Set type: gene perturbation
Association: gene-gene perturbation associations by differential expression of genes across RNA-seq samples from NCBI GEO
Measurement: gene expression by RNA-seq

wt+shscr+camp inguinal white adipoctyes mrna rep. strain c57bl/6 wild type perturbation scramble shrna 3' 5' cyclic amp adipocytes vs prdm16 ko+shscr+camp inguinal white adipoctyes mrna rep. strain c57bl/6 knockout perturbation scramble shrna 3' 5' cyclic amp adipocytes (RummaGEO, )

Increased expression (634):
ABCA1, ABCB5, ABCC3, ABHD17B, ABHD4, ABHD5, ABRACL, ABTB2, ACAP2, ACBD5, ACE, ACTB, ACTG1, ACTR2, ADAM15, ADAMTS4, ADAMTS9, ADAR, ADCY7, ADRA1B, AEBP2, AFTPH, AGA, AGRN, AHNAK,
AK1, AKR1A1, AKT1, AMOTL2, ANKFY1, ANKRD52, ANTXR1, ANXA11, ANXA2, ANXA3, ANXA4, ANXA7, AP2B1, APAF1, APOBEC1, APOD, ARHGAP29, ARHGDIA, ARHGDIB, ARID3B, ARL4C, ARPC2, ARPC5, ARSB, ASAH2,
ASCC3, ASPN, ASS1, ATP10A, ATP1B3, ATP5F1D, ATP6AP1, ATP6AP2, ATP6V1C1, AXL, B2M, B4GALT5, BAZ1A, BBX, BCL11B, BECN1, BGN, BMP2, BRINP3, BSCL2, BSG, BTG2, C5orf15, CAB39, CAB39L,
CALR, CANX, CAPG, CARHSP1, CCDC137, CCDC194, CCDC6, CCDC80, CCL2, CCN1, CCN3, CCNA1, CCND1, CCND2, CCNG1, CCNT1, CCNYL1, CD109, CD274, CD44, CD47, CD55, CD81, CD9, CDH13,
CDKN1A, CEMIP2, CEP170B, CERCAM, CFD, CFLAR, CHMP1B, CHP1, CIPC, CLASP2, CLEC14A, CLIC4, CLSTN1, CMPK2, CMTM4, CMTR1, CNDP2, CNGB3, CNN2, COL12A1, COL8A1, COPG1, CORO1B, CPEB2, CPNE3,
CREM, CRTAP, CRYAB, CSF1, CSNK1D, CSRNP1, CSRP1, CTNND1, CTSB, CTSK, CTSZ, CUEDC2, CXCL14, CYB5R3, CYBC1, CYP19A1, CYP51A1, CYTH3, DAB2, DACT1, DALRD3, DAP, DAXX, DCP2, DCXR,
DENND1B, DHX29, DHX58, DIP2C, DNAJA2, DNAJC13, DNAJC5, DOCK5, DOCK9, DPP7, DPYSL3, DST, DSTN, DTX3L, DUSP1, DUSP10, DUSP6, DYNC1H1, EBP, EFHD2, EFNB2, EHD4, EIF2AK2, EIF2S2, EIF5A,
ELF1, EMC7, EMP1, EMX2, EPB41L3, EPHX1, EPRS1, ERAP1, ERCC6L, EREG, ERGIC3, ERRFI1, ETNK1, EXT2, EZR, F11R, F2R, F2RL1, FAM107B, FAM124A, FARP2, FASN, FBLN5, FBN1, FDPS,
FEM1B, FGF10, FGL2, FHL2, FKBP1A, FLII, FLRT3, FMO2, FNBP4, FNDC3A, FNIP2, FOSL1, FST, FUBP3, FUCA2, FXYD1, FZD5, FZD7, G6PD, GALNT17, GAS6, GASK1B, GBA1, GDF6, GFOD1,
GFPT1, GFRA1, GLA, GLB1, GNA13, GNAI2, GNB4, GNG4, GNPTG, GNS, GOPC, GPD2, GPNMB, GPR108, GPR149, GPRC5A, GPX3, GPX8, GRAMD1B, GREM2, GRIA3, GRN, GYPC, HAS1, HAUS7,
HDAC6, HELZ2, HERC6, HEXA, HEXB, HMGA2, HMOX1, HOXB9, HOXC10, HOXC13, HSD17B7, HSP90B1, HSPB8, HSPH1, HTATIP2, IER3, IFFO2, IFI27L2, IFI35, IFIH1, IFIT2, IGF2BP1, IGFBP3, IKBKE, IL33R,
IMPACT, INHBA, INPP1, IRF1, IRF7, IRF9, IRX1, ISG15, ISY1, ITGAV, ITGBL1, ITM2B, ITPRIP, ITSN2, JADE1, JADE2, KANSL2, KAZN, KCTD9, KDR, KIF13B, KIF1A, KIRREL1, KLF3, KLF4,
KLF6, LAMA2, LAMC1, LGALS3, LGALS3BP, LGALS8, LGALS9, LGR4, LGR5, LIF, LIMS1, LMAN2, LMBRD1, LNPK, LOX, LOXL3, LRATD2, LRP5, LRPAP1, LRRC59, LRRFIP1, LRRK2, LY6E, LY75, LYN,
LZTS3, MAGI3, MAGT1, MALSU1, MAN2B1, MAN2B2, MAP2K4, MAP4, MAP4K5, MAPKAPK3, MAPKBP1, MASP1, MCL1, MDM2, MED14, MED28, METRNL, MFSD1, MICU1, MITD1, MLF2, MLKL, MMP14, MOCOS, MORF4L2,
MOSPD1, MOSPD2, MOV10, MPP1, MR1, MSMO1, MSN, MTCH2, MX1, MYCBP2, MYD88, MYO1C, MYOF, N4BP1, NAALAD2, NAB1, NACC2, NAPA, NBAS, NCAM1, NCEH1, NCOA3, NDST2, NFKB1, NFKBIZ,
NIBAN2, NLGN2, NLRC5, NPC2, NPLOC4, NR4A2, NR4A3, NRCAM, NTN4, NUB1, NUS1, OAS3, OGFR, OGN, OLFML3, OS9, OSBPL8, OSTM1, OXR1, P2RX4, PARP10, PARP11, PARP12, PARP14, PARP9,
PCDH19, PCSK9, PDGFC, PDGFD, PDIA3, PDIA6, PDLIM1, PDZD2, PHF8, PI4K2A, PIMREG, PJA1, PLA2R1, PLBD2, PLEKHO2, PLK2, PLP2, PLSCR2, PLTP, PMEPA1, PMVK, PNP, POSTN, PPM1K, PPP1R2,
PRDX5, PRELP, PRNP, PRPF38A, PRSS23, PSMA1, PSMB10, PSMB8, PSMC1, PSMD2, PSME1, PSME2, PSRC1, PTGFRN, PTGS2, PTPN14, PXDC1, QARS1, QPCT, RAB14, RAB21, RAB5C, RACK1, RAMP3, RAPGEF1,
RASA4, RASSF2, RBM3, RBM43, RENBP, RHOJ, RIGI, RNASE4, RNASEK, RNF114, RNF135, RNF19B, RNF213, RNF31, RNH1, RPL26, RPL4, RPL7A, RPS15, RPS19, RPS7, RRM2, RSAD2, RTP4, RUNX1,
RUSC2, S100A4, SAMD9L, SAMHD1, SASH1, SCPEP1, SDAD1, SDC3, SECISBP2L, SELENOP, SEMA3D, SEMA5A, SERPINE1, SETDB2, SGK1, SIDT2, SIK3, SIPA1L1, SLC10A6, SLC16A3, SLC18A1, SLC19A2, SLC25A22, SLC25A25, SLC25A37,
SLC26A1, SLC35B1, SLC38A4, SLC44A3, SLC48A1, SLC6A17, SLC6A8, SLC9A1, SLK, SMOC2, SNRNP200, SNX2, SORCS2, SORD, SP100, SPAG9, SPP1, SPPL2A, SPTBN1, SPTLC2, SRC, SRXN1, STAT1, STAT2, STK4,
STOM, STON2, STXBP1, STXBP3, SULF1, SULF2, SURF4, SYT4, SYVN1, TAF1, TAP1, TAP2, TAPBP, TAPBPL, TBC1D13, TBX15, TCIRG1, TCN2, TDRD7, TENT4A, TENT5A, TES, TFAP2B, THBD, THBS1,
THBS2, THUMPD2, THY1, TIMP1, TIMP3, TINF2, TLR3, TM7SF2, TMBIM1, TMEM127, TMEM140, TMEM150A, TMEM87B, TMTC3, TNFAIP1, TNFAIP2, TNFSF10, TNS3, TOGARAM1, TOP1, TOR1AIP1, TOR1AIP2, TOR3A, TPD52, TRAFD1,
TREX1, TRIB1, TRIM21, TRIM25, TRIM26, TRIM56, TRIP11, TRMT6, TRPM7, TSHZ1, TSPAN7, TSPO, TUBB2A, TULP4, TUT7, TWIST1, TXNDC5, TXNRD1, TYRO3, UACA, UAP1, UAP1L1, UBA1, UBA7, UBE2G2,
UBE2L6, UBR4, UBXN4, UGDH, UGGT1, USB1, USP18, USP2, USP25, VAPB, VDAC1, VDR, VGLL3, VIM, VMA21, VMP1, VPS41, WASHC5, WDR1, WRNIP1, XAF1, XDH, YKT6, YWHAB, ZC3HAV1,
ZCCHC2, ZFC3H1, ZMYM3, ZNF217, ZNF445, ZNF503, ZNF704, ZNFX1, ZZEF1

Decreased expression (397):
CTIF, OPLAH, ADIG, SYTL2, FABP4, PCK2, IGFBP5, HMCN1, REN, ACADVL, ASH1L, DCHS1, CHD1L, CA3, WNK3, SASH3, RBM22, PTGER3, PPP3CA, S100PBP, NRN1, FSAF1, SNED1, PLEKHH2, CLNS1A,
SERPINE2, NINJ2, MELK, EFNA2, KRT19, TAC1, DMXL2, MCM7, AUTS2, WIPI1, PPARA, PDE3B, KLF10, TTC3, EPAS1, TIAM1, LSP1, VEGFA, SLC1A7, TENM4, PTPRD, SMIM3, MGAT3, SOD3, MICAL3,
ROBO1, HAS2, AUH, LRRC55, ILDR2, FGF8, DAPK1, ITM2A, ADGRF1, SLC39A10, DNPEP, CYP1B1, DHX40, GALNT16, GDA, CD36, SEMA6A, PTPRN, AFAP1, MDK, GNAI1, PLEKHG1, TSPAN11, ZCWPW1, STAC2,
WDR11, DGAT2, FFAR4, TSPAN4, CTDSP2, PALS2, ARRB1, SYNPO, MFAP2, IGFBP4, CREB5, TRABD2B, NSG1, MYORG, SZT2, BMPER, PLAT, PTN, CNN1, CLSTN3, ADAMTS2, MTOR, POLG, NUP93, SNX29,
HADHA, ESRRG, BCAS3, ARID5B, RTL1, C1QTNF6, ABCB8, FAT4, PDE3A, ASPNAT, VAT1L, LPL, PITRM1, B4GALT1, GTF2IRD1, NPTX1, SERPINF1, IL22RA2, MMD, TENM3, SLC38A1, SH3BGRL2, ACACB, SPON1, CACNA1G,
DLGAP1, SYNE1, ALCAM, SLC37A2, SLC25A23, ITPK1, ABHD2, KLHL24, TMTC1, TMEM176B, MAP2, TBL1XR1, SPICE1, PRKG1, PARS2, ANK1, RGL3, PPA2, CEBPA, SFRP4, COL15A1, AGGF1, TIGD3, DLK1, ACADM,
SLC7A3, SOX6, SDK1, UCP1, CRISPLD2, ZFHX3, ZNF821, MMP19, CDH18, FAM3C, SCARA3, SUPT7L, CTHRC1, CNKSR3, IGF2, COPZ1, ENPEP, OTOL1, ZEB1, N4BP2, UNC5B, ACO2, SLC2A10, GAREM2, ATOH8,
ZNF608, FBLIM1, RDH10, RGS4, POU6F1, HLX, RAB6B, UCP2, TBX3, SSBP3, VWDE, EPHA3, SLC14A1, ZBTB7C, SLC2A13, PCDH7, ALKAL2, EGLN3, CACHD1, TOB1, PEAR1, ARHGAP35, SMAD5, TMEM176A, PKD2,
FABP12, LPCAT2, SLC7A11, APOE, KCTD12, DCN, NFATC1, PJA2, PDK4, PTPRS, ENPP2, FAM13A, TMC6, CLU, SRRM1, DTX4, PLIN2, OSBPL6, AAMDC, PLEKHG5, POGK, ONECUT2, PLIN1, COL27A1, C5,
PRR33, MEX3A, THSD7A, CPT2, PC, H6PD, NFIC, CDC26, IL16, HIVEP3, CFI, IL31RA, TUBB3, FZD3, ANKRD10, RNF144A, CDC16, IL36R, RNF38, LIX1L, KLHL29, VLDLR, MAD1L1, NPTXR, PPARGC1A,
AHDC1, SEMA6D, ANGPTL4, GATA6, LDHB, HNRNPR, MFAP4, DBN1, ALDH1L2, CIC, MMP2, ATPAF2, RMND5A, XNDC1N, MCC, BRWD1, C1orf56, TBX2, PTPRF, PWWP2B, ADCYAP1R1, UHRF2, BACH2, KDM5A, TWNK,
SV2C, IGSF9B, FOXRED2, PGPEP1, ARGLU1, FSTL1, ZNF827, BAALC, MTUS1, KRT13, PRAG1, TCF7L2, ADAMTS12, KLHL22, ITGB8, ZRANB3, ZNF512, RNF150, CSF2RB, MICALL2, SPEG, AIFM2, ST3GAL2, GPR85, PAG1,
PKNOX2, SPON2, UCHL1, WNT11, TRPS1, ACAA2, MAB21L1, PTPRQ, CDR2L, RHOU, MCAM, SARDH, RORB, NUMA1, ADAMTS14, DGKK, EDIL3, NBEA, PRUNE2, PCM1, CLMB, NFIB, CXADR, PROCR, PLAGL1,
CRLF1, PTPN3, EARS2, NAV3, EPHX2, SESN3, CFAP74, SFRP2, NOPCHAP1, SOX11, HDGFL3, PEG10, EHHADH, MAP6D1, SUN2, COL5A3, DNAI4, ADGRL1, PDGFRA, LBH, TSPAN12, IL1R1, KIF26B, SYT11, DCLK1,
LRAT, GLG1, SOX5, MAML3, ADAM12, ARHGEF17, DDX17, KCNK3, CSRNP2, NCKAP1, PRR16, ENGASE, MYO1B, EBF4, PHACTR1, MPZL1, CDK5RAP2, MGST1, CHST11, SLC16A2, PLCE1, ADAM23, PDE1A, RSF1, EPHB2,
TNFSF11, PLXNB1, SLC25A51, ULK1, SRCAP, TAF1D, ETFDH, CD34, ELMO1, PNPLA2, ZFPM2, ADAMTS15, FBN2, SLC22A23, PDHB, GPM6B, IL13, ANK3, DYSF, CEBPG, CARD10, CLIP3

Study: GSE196699
Link: https://rummageo.com/term-search?q=GSE196699
